Organism: Homo sapiens
Source: Enrichr library LINCS L1000 Chem Pert
Set type: genes differentially expressed after treatment with a drug or compound
Resource: https://clue.io/

Up-regulated or higher (97):
PTN, ADAM10, SBSPON, ARHGAP28, SRC, PLSCR4, FOXC2, CDC40, IGHM, WSB2, DOCK9, CCND2, NOTCH1, COPZ2, HUS1, SPN, CBFA2T2, CALD1, PLP1, YWHAE, FRS2, RREB1, IGF1R, MELK, CA12,
WNT7A, KLF3-AS1, CLTA, PATJ, ERBB2, PDGFRA, DYRK2, NABP1, RPL31, CEP104, ODR4, CDK17, KIAA0753, CIZ1, AICDA, PLS3, CLASP2, EI24, SLC22A1, RGS5, HSP90B1, APBB2, PLSCR2, CLCN7, EPOR,
CHRDL1, SEC63, P4HTM, ICAM3, SQLE, SLC38A7, CLSPN, PLXNA1, NIPSNAP1, ADCY2, GNB5, SPPL2B, DPY19L4, C1orf116, NPEPL1, C2CD5, SPDEF, CORO1A, ASMTL, DLGAP2, FGF8, CD40, SRPK3, PKLR, LPAL2,
RPA1, SLC29A1, REEP4, CYP2J2, ZNF287, RFPL2, P4HA2, PRX, ELP4, EGFR, SERPINB13, SOD2, ABI2, DICER1, PLXDC1, HCG4B, ZNF586, NQO2, BTF3P11, GOLGA2, CCR9, DVL1

Down-regulated or lower (90):
CISD1, RRN3, ALPL, CDX1, ELF4, POP4, DENR, MRPS16, HBB, LBR, AKTIP, EIF5A, CEP135, CXCR5, JMJD6, EYA2, FUBP1, CAD, CAPN3, AMIGO2, ARHGAP25, CLCNKB, CHD3, RADX, CDKN1C,
HFE, KLK13, BMAL1, NR2F6, CHL1, NTRK2, EFHD1, SLF2, GAR1, PIGB, PPP2R3C, BLK, EHMT1, ANKRD2, ARHGAP32, ARAP2, PLA2G4A, TOP2A, CROCCP3, BEX4, ARHGAP33, CLN3, CCL5, ASCL1, CLEC7A,
COMT, ADCY9, ATP6V1D, MTCL1, RAB27A, B3GNT3, BICD2, EMX1, BCKDK, IL22RA1, ATP8B2, CCDC15, NAV2, UBE3C, GATA3, KCNJ16, ASMT, BCL10, ARHGEF18, TOX4, GNG5, CRB1, PGM1, DHRS2, AKT1,
TP53BP1, TMEM267, COX7A2, NALF2, FZD7, ELK4, NR3C2, ZDHHC6, ZNF132, DSP, ATP2A3, CHRNA4, GNAT1, ACTL7A, ASCC3

Gene set: CPC014 A549 24H-s1120-10.0
